Belinostat_HepG2/C3A
Homo sapiens, Harmonizome dataset Tahoe Therapeutics Tahoe 100M Perturbation Atlas

Belinostat perturbation in HepG2/C3A cell line (Tahoe Therapeutics)

Set type: drug perturbation
Association: gene-drug perturbation associations by differential expression of gene following drug perturbation
Measurement: gene expression by RNA-seq

Increased expression (100):
- FN1 (fibronectin 1)
- DSPP (dentin sialophosphoprotein)
- APLP2 (amyloid beta precursor like protein 2)
- SPTBN1 (spectrin beta, non-erythrocytic 1)
- PEG3 (paternally expressed 3)
- PLCB1 (phospholipase C beta 1)
- APOA2 (apolipoprotein A2)
- MAML2 (mastermind like transcriptional coactivator 2)
- EML4 (EMAP like 4)
- P4HA1 (prolyl 4-hydroxylase subunit alpha 1)
- ITGB1 (integrin subunit beta 1)
- ATP1A4 (ATPase Na+/K+ transporting subunit alpha 4)
- UACA (uveal autoantigen with coiled-coil domains and ankyrin repeats)
- FNDC3B (fibronectin type III domain containing 3B)
- VEGFA (vascular endothelial growth factor A)
- NKD1 (NKD inhibitor of Wnt signaling pathway 1)
- ITPR2 (inositol 1,4,5-trisphosphate receptor type 2)
- EHBP1 (EH domain binding protein 1)
- PTPRM (protein tyrosine phosphatase receptor type M)
- ROBO1 (roundabout guidance receptor 1)
- PTBP3 (polypyrimidine tract binding protein 3)
- PTPN12 (protein tyrosine phosphatase non-receptor type 12)
- TF (transferrin)
- VPS54 (VPS54 subunit of GARP complex)
- NPAS2 (neuronal PAS domain protein 2)
- FAT1 (FAT atypical cadherin 1)
- MBNL2 (muscleblind like splicing regulator 2)
- RAI14 (retinoic acid induced 14)
- PLOD2 (procollagen-lysine,2-oxoglutarate 5-dioxygenase 2)
- SFTPA2 (surfactant protein A2)
- CTSB (cathepsin B)
- CPE (carboxypeptidase E)
- RPLP0 (ribosomal protein lateral stalk subunit P0)
- INSIG2 (insulin induced gene 2)
- P4HB (prolyl 4-hydroxylase subunit beta)
- AKAP12 (A-kinase anchoring protein 12)
- RALGAPA2 (Ral GTPase activating protein catalytic subunit alpha 2)
- DLC1 (DLC1 Rho GTPase activating protein)
- SLC2A3 (solute carrier family 2 member 3)
- HSPD1 (heat shock protein family D (Hsp60) member 1)
- AHSG (alpha 2-HS glycoprotein)
- NEDD9 (neural precursor cell expressed, developmentally down-regulated 9)
- SOX5 (SRY-box transcription factor 5)
- BNIP3 (BCL2 interacting protein 3)
- TNS1 (tensin 1)
- TMEM181 (transmembrane protein 181)
- KPNB1 (karyopherin subunit beta 1)
- RPS6KA3 (ribosomal protein S6 kinase A3)
- PSME4 (proteasome activator subunit 4)
- MTUS1 (microtubule associated scaffold protein 1)
- TBC1D8 (TBC1 domain family member 8)
- SORL1 (sortilin related receptor 1)
- ESYT2 (extended synaptotagmin 2)
- SBF2 (SET binding factor 2)
- CRY1 (cryptochrome circadian regulator 1)
- RALY (RALY heterogeneous nuclear ribonucleoprotein)
- RICTOR (RPTOR independent companion of MTOR complex 2)
- RSRC2 (arginine and serine rich coiled-coil 2)
- WNK1 (WNK lysine deficient protein kinase 1)
- RBPJ (recombination signal binding protein for immunoglobulin kappa J region)
- ACTR2 (actin related protein 2)
- H1-0 (H1.0 linker histone)
- KIZ (kizuna centrosomal protein)
- CYTH1 (cytohesin 1)
- UGGT1 (UDP-glucose glycoprotein glucosyltransferase 1)
- NFKBIZ (NFKB inhibitor zeta)
- SCAF11 (SR-related CTD associated factor 11)
- DPM1 (dolichyl-phosphate mannosyltransferase subunit 1, catalytic)
- RABGEF1 (RAB guanine nucleotide exchange factor 1)
- DCBLD2 (discoidin, CUB and LCCL domain containing 2)
- KDM7A (lysine demethylase 7A)
- FAM13A (family with sequence similarity 13 member A)
- PPP1R15A (protein phosphatase 1 regulatory subunit 15A)
- RAD21 (RAD21 cohesin complex component)
- MAN1A1 (mannosidase alpha class 1A member 1)
- RPL11 (ribosomal protein L11)
- FAM135A (family with sequence similarity 135 member A)
- PHYHIPL (phytanoyl-CoA 2-hydroxylase interacting protein like)
- PKP4 (plakophilin 4)
- SETD5 (SET domain containing 5)
- HSP90AA1 (heat shock protein 90 alpha family class A member 1)
- VPS13D (vacuolar protein sorting 13 homolog D)
- SNRNP200 (small nuclear ribonucleoprotein U5 subunit 200)
- PPM1D (protein phosphatase, Mg2+/Mn2+ dependent 1D)
- MAP1LC3B (microtubule associated protein 1 light chain 3 beta)
- TPM4 (tropomyosin 4)
- ELOVL5 (ELOVL fatty acid elongase 5)
- PPP3R1 (protein phosphatase 3 regulatory subunit B, alpha)
- PSMD2 (proteasome 26S subunit ubiquitin receptor, non-ATPase 2)
- RPL7 (ribosomal protein L7)
- SCARB1 (scavenger receptor class B member 1)
- GK (glycerol kinase)
- PPIL4 (peptidylprolyl isomerase like 4)
- PSMD12 (proteasome 26S subunit, non-ATPase 12)
- CCDC88A (coiled-coil and HOOK domain protein 88A)
- SPRED2 (sprouty related EVH1 domain containing 2)
- MYADM (myeloid associated differentiation marker)
- EPB41L2 (erythrocyte membrane protein band 4.1 like 2)
- NEDD4L (NEDD4 like E3 ubiquitin protein ligase)
- PTP4A1 (protein tyrosine phosphatase 4A1)

Decreased expression (100):
APOB RPS27A UBC SERPINA3 GAPDH TMSB10 ENO1 EEF2 IGFBP1 RPS24 ITGA2 IGF2 RPL23 SERPINE1 RPL37A RPS12 KRT8 JUN SDC4 LRMDA SVIL SOD2 HSPA5 NPM1 SCD
RPS19 FTL TRIM26 NAP1L1 TPT1 GPC3 CFB ATP1B1 TIMP1 TNFSF14 TM4SF1 CRLS1 GBE1 CTNNA1 LOC112694756 AHNAK ITIH2 EIF1 EIF4A1 LRRTM4 VCL RPLP1 RPL5 RPL31 MCL1
DHRS2 MRTFA ELL2 RPL34 APOE TRIO ANKRD1 MT2A RPL35A MARCKS ANO6 PDGFB RPS25 RPL4 SPATS2L SNTB1 IFI6 RPLP2 SERINC3 FAM107B RPL36A PDIA3 RPS17 HNRNPH1 USP34
GABBR1 CCL20 MAP4K4 UBASH3B EGR1 NF1 RPL10A PKM RPS8 PDE4D IMMP2L SPDYA MED13L YAP1 IGF1R ELF2 IER3 MALRD1 YWHAB GLG1 PTMA HSP90B1 EPC1 STAT1 LPP
